CPC017 HEPG2 6H-aloisine-10.0
Homo sapiens, Enrichr library LINCS L1000 Chem Pert

Set type: genes differentially expressed after treatment with a drug or compound
Resource: https://clue.io/

Up-regulated or higher (38):
AGL, ANAPC5, AQP1, ATXN10, BAHCC1, CCDC92, CD33, CDC25B, CDC40, CRTC3, CRY2, EPHA3, FGFR4, HBB, HNRNPA3, KNOP1, KPNA6, KPNB1, LDB3, LGR4, LILRB3, MIF, NR4A2, OGT, OLFML1,
PPFIBP2, PRR16, PTMA, SIGLEC8, SNAP25, SPICE1, ST8SIA3, TMEM109, TMEM63A, TSPAN4, UCP3, ZNF365, ZNF646

Down-regulated or lower (37):
APOA1 CHRNA4 IGFBP1 DHRS2 CD81 ATP5MJ AMZ2 ANKRD12 CCKAR NTRK2 HSPH1 CREB1 BCAN ACTL7A ELF5 BCAS1 ATRX BCLAF1 ABCC6 BGN GTF2E2 RNPS1 MELK DOCK6 OLFML2B
GNPDA1 TMEM258 ICAM3 ADRB3 ARIH2 ISL1 GHRHR NOP14-AS1 WASHC3 CACNB1 CRBN ABCC8
